# Dry eye syndrome C0013238 rat GSE844 sample 228

Organism: Rattus norvegicus
Source: Enrichr library Disease Perturbations from GEO
Set type: genes differentially expressed in disease samples or models against controls
Resource: http://www.ncbi.nlm.nih.gov/geo/

Up-regulated or higher (279):
Abcd3, Acta2, Actb, Actg1, Adam7, Adh1c, Ahnak, Anxa1, Anxa2, Ap2m1, Aplp2, Apoe, App, Arl11, Arpc1b, Atp1a1, Atp1b1, Atp5f1e, Atp6v1f, B2m, Bhlha15, Btg1, C1qb, C1r, C1s,
C3, C4b, Capg, Capns1, Cbfb, Cd63, Cd74, Cd81, Cd9, Ces1d, Cfb, Cfd, Clu, Cnn1, Cnn3, Col1a1, Col1a2, Col3a1, Comt, Cox7a2l, Cp, Cr1l, Cryab, Csap1, Cst3,
Cstb, Ctsb, Ctsc, Ctsh, Ctsl, Ctss, Cyb5a, Cyba, Cyc1, Cyp4a8, Dcaf6, Dcn, Ddt, Dmbt1, Dusp1, Dusp6, Eef1a1, Efemp1, Egr1, Eif2b5, Elob, Eno1, Enpp3, Epcam, Errfi1,
Ezr, Fabp5, Fau, Fcgrt, Fstl1, Fth1, Ftl1, Fut2, G0s2, Gapdh, Gas5, Gda, Gdi2, Gm2a, Gng5, Gns, Gp2, Gpx2, Gsta3, H3f3b, HBA1, Hbb-b1, Hmgb1-ps33, HNRNPA3-PS1,
Hnrnpf, Hnrnpk, Hsp90ab1, Hspa8, Ifitm3, Igfbp2, Ighg1, Itm2b, Klf6, Krt18, Krt5, Lcn2, Ldha, Lgals1, Lgals3, Hbbl1, LOC100361259, LOC100361879, LOC100362049, LOC100362543, Rps24l7, LOC100363671, LOC100364212, RT1-CE15, Mup4l1,
Micos13, RT1-T24-4, Fcgr2al1, Rnf130, Scd3, H2az2, LOC687048, Rpl23a-ps20, Lyz2, Man2b1, Mfge8, Mgp, Mgst1, Mia, Mmp12, Morf4l2, Mrfap1, Mt1a, Mt2, Myadm, Mycbp2, Myl12a, Myl6b, Myl9, Ndrg2,
Ndufb3, Ndufb8, Ndufb9, Ndufv2, Nek7, Nfkb1, Npm1, Nqo1, Oat, Oaz1, Pcna, Pdha1, Pf4, Pfn1, Pigr, Pik3r1, Pim3, Plin2, Pmepa1, Polr3k, Ppia, Ppp1r1a, Prdx1, Prnp, Psap,
Psma6, Psma7, Psmb1, Psmb4, Psmb8, Psme1, Ptma, Rab11fip3, Rab7a, Rack1, Rbp1, Rbpms, Hmgb2l2, Rpl12l2, RGD1564318, Rhoj, Rpl10, Rpl12, Rpl13a, Rpl14, Rpl15, Rpl17, Rpl17-ps1, Rpl18a, Rpl19,
Rpl21, Rpl22, Rpl23, Rpl24, Rpl26, Rpl27a, Rpl3, Rpl30, Rpl31, Rpl35, Rpl36, Rpl37, Rpl41, Rpl5, Rpl6, Rpl8, Rplp2, Rps17, Rps18, Rps19, Rps2, Rps21, Rps23, Rps25, Rps26,
Rps27a, Rps3a, Rps6, Rps9, Rpsa, RT1-A2, RT1-CE12, RT1-CE16, RT1-Cl, RT1-Da, Rt1-ec2, RT1-S3, RT1-A, Sdc4, Sdcbp, Sdha, Sec62, Serping1, Sftpd, Slc25a3, Slc25a4, Slc37a1, Slc44a4, Snrpel1, Sparcl1,
Spp1, Spry1, Spt1, Srebf1, Srsf2, Srsf5, St6gal1, Sub1, Tf, Thrsp, Timp2, Tmem59, Tmsb10, Tmsb4x, Tns3, Tor1aip1, Tpm4, Tpt1, Trim8, Tsc22d1, Tspan8, Tuba1a, Tuba1b, Tuba1c, Tubb5,
Txnip, Ubr5, Use1, Xdh, Ywhab

Down-regulated or lower (320):
Rpn1 Slc25a11 Trappc1 Nme2 Klf9 Park7 Tmem259 Rab26 Rab1b Slc29a2 Dnase1 Cd82 Gaa Furin Mogs Sec61a1 Enpep Smr3a Ubald1 Tgfb3 Ppp1cb Ucp2 Fhip2a Fkbp11 Hibadh
Odc1 mt-Co3 Tst Fkbp2 Rrbp1 Jtb Tomm6 Rpl10a Or13p4 Cox6a1 Rps10 Pitpna Ubac2 Obp2b Suclg1 Tecr Asns Lrrc59 Aldh7a1 Copz1 Ndufv3 Rara Calr Nxpe4 Ubb
Cox4i1 Ndufs6 Aldh1a7 Bsg Hspa5 Metap2 Ocm Phgdh Nfkbia Chmp1a Olr1469 Mdh1 Cox6c Cox8a Chia Fabp6 Pdia3 Igkvl5 Psmb5 Cd3g Kcnh3 P2ry14 Auh Tvp23b Klhdc3
Ube2a Dad1 Rps29 Eif5b Araf Atp13a1 P2rx4 Mfsd6 Homer2 Ccndbp1 Dpp3 mt-Co2 Eef2 Eif4g2 Rhob Ahcy Foxq1 Alas1 Junb LOC501503 Tmem101 Ap1s1 Aimp2 Serp1 Mapk3
Hmgcl Echs1 Rps15a LOC361942 Cyss Arf4 Acadm Igf2r Cd24 Taldo1 Fbp2 Serpina1 Rpn2 Arl4a Ssr4 Hspb1 Gpx4 Mgst3 Sult5a1 Cox5a Hsp90b1 Taf6 Ddrgk1 LOC366772 Oprpn
F2rl1 Sys1 Hdlbp Gjb1 Ndufs5 Tmbim6 Rpl9 Usp19 Cdc42bpb Erp29 Napa Tcn2 Ptov1 Rpl29 Eif3b Basp1 Pdyn Scgb2a1 Capn1 LOC683399 Phb2 Rheb Cldn3 Rab3d Bckdhb
Unc50 Akr1a1 Txn2 Ar Cyp24a1 Fcer2 Ybx3 Rps14 Coxfa4 RT1-DOa Ubqln1 Serinc1 Ddah1 LOC100366233 Nupr1 Gsto1 Supt5h LOC257642 Rps27l Syngr2 Gstp1 Ppp2ca Rplp0 Tc2n Tex261
Gak Idh2 mt-Co1 Mtarc2 Slc6a5 mt-Nd1 Dynll1 Tmem255b Rps15 Ube2j2 Rpl27 Bin1 Smim12 Syn1 LOC207127 Cd1d1 Urod Spint2 Bcat2 Sigmar1 Psmd2 Gabrr1 Arhgap25 Pla2g6 LOC500159
Ier3 Flot2 Slc35b1 Dctn1 Atp5mc1 Chmp2a Arf5 Pgam1 Yif1a Arfgap2 Eif2s1 Psmd13 Scamp1 LOC100362110 Gipc1 Rps4x Rpl7a Asgr1 P22k15 Csnk1g2 Etfa Rpl32l3 Acadl Smr3b Psmb2
Ros1 Ddost Sqstm1 Ppib Ca6 Adcy2 Pnoc Svs3a Cd59b Eif4ebp1 Impa2 Vcp Tmed10 Sec61b LOC499355 Slc3a2 Prep mt-Atp6 Scn1b Naca Nr1d1 Higd2a Flot1 Fdps LOC100360534
Abcb6 Ica1 Gabarap Ech1 Grina Magt1 Mylk2 Ppt2 Bckdha Rraga Gnb2 mt-Nd4 Mpc1 Tle5 Gnas Sod1 Pom121 Foxe3 Slc25a5 Uqcr11 Prkaca Plk1 Litaf Ubc Pam
Rpl28 Calm2 mt-Cytb Teddm1a Pabpc4 Ctbp1 Rpl36al1 Nnt Cnpy2 Sec31a LOC682795 Gpt Hbe2 Rps8 Map1lc3a Mydgf Tmem214 Rpl19l4 mt-Nd5 Gne Crp LOC499182 P4hb Atp9b Gstm2
RGD1562409 Rab11a Ndufb4 Cnbp Tnfsf13 Ddr1 Cdk5rap3 Eif2b4 Andpro Cox7b Mdh2 Slc7a5 Lgals9 Mtch2 Atp6v0c mt-Nd2 Btf3l4 Nphp1 OLR1696 Dbi

Study: GSE844
